Experiment: TSHZ3 SIRNA BT549 HUMAN GSE79586 RNASEQ DOWN
Species: Homo sapiens
Database: ChEA3 benchmark signatures
Content: genes that go down after a single transcription factor is knocked out, knocked down or overexpressed (GEO study)

Genes (352):
NUP188, NCAPG, ACACA, HMGB1, HNRNPUL1, OGT, MTCL2, HMCN1, HSPB1, RBMX, ANKRD11, ILF3, DYNC1H1, HDGF, PRKDC, ASXL1, SMC4, ERBIN, MATR3, MRPL37, CENPF, MBNL1, CIZ1, RAD21, TPR,
SYNCRIP, NDST1, RBM10, ARID1A, DDIT4, ATP1A1, NLGN2, CDKN2C, TCF7L1, BCAP31, SARAF, SAMD4B, HNRNPH1, ASS1, OGFRL1, EPN1, TMPO, DST, MAP4, U2AF2, RAPGEF1, COL3A1, MAP1B, SRRM2, CLU,
CSE1L, FAT1, COL5A2, DDX39B, CNN2, SORBS3, ACTN4, H2AZ1, HMGCS1, PHGDH, SPTAN1, DNMT1, H1-0, SRPRA, RHOBTB2, UBA1, CYBRD1, TUBA1C, LAMC1, B4GALNT1, GNB1, ALDH7A1, DHFR, ASPM, IQGAP1,
RACGAP1, EIF4G2, APLP2, CDCA2, YAP1, GANAB, IGFN1, MED14, PIP4K2B, CENPE, TTC3, EMC1, SMG1, PTMA, SPAG5, SYNE2, PARP1, PCNA, HYCC1, CKAP5, HP1BP3, DSP, IQGAP3, KIF14, SMC1A,
PPP2R1A, MAZ, COL12A1, TBC1D9B, FOXM1, MT-CO3, HSP90AA1, TOP2B, SLC2A4RG, TUBA1B, FGFR1, KIF11, MAP4K4, ICMT, FADS2, TOP2A, LSS, TRPS1, CTSA, CD109, TNFAIP1, CHD3, SLC25A37, KIF20A, MT-CO2,
SELENON, PLCG1, QKI, MYH10, TUBB4B, UBE2S, LMNB1, CDC20, ACLY, CIC, SON, TPX2, LAMP2, MAF1, ATN1, ARHGDIA, IPO5, SMCR8, MSN, MAT2A, FN1, MT-CYB, KIFC1, TGOLN2, RPS28,
DOCK5, NT5DC2, CEP170, TTYH3, DHCR24, KHDRBS1, NONO, ITGA6, MT-CO1, CTNNA1, UBE2D3, MKI67, HCFC1, DPYSL2, KIF2C, SYDE1, RACK1, TLN1, CREBBP, RBM15B, LMNB2, NUP62, IPO9, HNRNPF, UHRF1,
MPRIP, CCNB1, YBX1, DNAJC5, PSAT1, MYO10, UBE2R2, DDX17, RPL32, RBBP4, CTNNAL1, WNK1, SLC35E2B, AHR, SEPHS1, AHNAK2, ALCAM, NFIX, WDR6, RAB1B, CBX6, UBB, ANXA5, UQCRC2, UBR4,
H2AZ2, RPL7A, BAZ1B, THRAP3, SREBF1, PLEKHM2, NUCKS1, POLR2A, MT-ATP6, NUSAP1, JAK1, UBE2H, CDK1, THY1, EPHA2, DAG1, PSIP1, EWSR1, TFDP1, SET, RPS7, MT-ND4, MCM4, DLGAP4, ANP32E,
SSRP1, AURKA, ECT2, NFIC, STMN1, MARCKS, ACADVL, RPL41, HNRNPA1, GNG11, OAZ1, COL1A2, RANGAP1, HELZ2, FUBP1, ACTB, PRUNE2, NR2F2, UBAP2L, EHD2, UBR5, PGD, ADAR, HMGN2, APP,
NCAPD2, CHML, BASP1, NCAPG2, H3-3A, EXT1, NUMA1, FSTL1, ROBO1, SCRN1, MCM3, ENAH, HUWE1, FLNA, HNRNPDL, PCBP2, HDLBP, MYBL2, MAGED1, CNN3, HMGB2, FDFT1, ARL6IP1, CLIC4, EEF2,
MCM7, GBF1, TYMS, CKAP2, NIBAN1, MDH2, SACK1D, PLEC, ATAD2, CTNNB1, ACTR1A, TUBB2A, PLOD1, CLSTN1, ARHGAP35, PLS3, CFL1, CDC42BPA, HNRNPK, HMGB3, PRRC2A, RPL15, PRRC2B, ACAT1, SNRNP200,
CDCP1, PRC1, SPTBN1, SH3PXD2B, PITX1, USP22, FADS1, SUN2, GNAS, AARS1, KPNA2, ACTG1, IMPDH2, WASF2, MYO1E, GNB2, TUBA1A, XPO7, EEF1D, MACF1, BCL9L, PTPRF, HNRNPR, HNRNPU, PTP4A2,
ANXA1, NCOR2, MTRNR2L12, HNRNPA2B1, SMC2, SLC6A8, PRPF8, EIF2S3, CD24, SLC22A5, SMARCA4, IRF2BP2, NSD2, INSIG1, KIF4A, CEP55, DEK, PDXK, FDPS, MT-ND5, RPS2, NASP, PEG10, S100A6, RTL8C,
SFPQ, MT-ND1
